# KDM2B KD MOUSE GSE40701 CREEDSID GENE 1745 UP

Organism: Mus musculus (genes given as human orthologs)
Source: ChEA3 benchmark signatures
Content: genes that go up after a single transcription factor is knocked out, knocked down or overexpressed (GEO study)

Genes (198):
A2M, AARD, ABAT, ABCD1, ACAA2, ACSF2, ACSS2, ADGRD1, ADGRG6, ADSS1, ALDH1L2, AMPD3, ANK1, APOBEC2, APOD, ARHGDIB, ARL14EPL, ATP1A3, ATP1B2, ATP2A3, ATP2B4, B4GALNT2, BAHCC1, BNIP3, CACNA2D2,
CACNG5, CAMK2N1, CARD6, CATSPERZ, CCDC73, CD68, CDO1, CFAP144P1, CHST8, CMKLR1, COPZ2, CORO2B, COXFA4L2, CPN1, CPT1A, CPT1B, CREB3L1, CRTAC1, CSPG5, CYP11A1, CYP39A1, DCLK2, DHRS7, DKKL1, DMC1,
DMRT1, DNAJC5G, DOCK3, EFHC2, EGLN3, EMP2, ENO3, ENTPD4, EOMES, FADS1, FAM81A, FBXO2, FBXO44, FGF11, FKBP6, FMR1NB, G6PC3, GABARAPL1, GDPD1, GKAP1, GLOD5, GM2A, GOT1L1, GPAT2, GPC3,
GRIK3, GRK3, GSTM5, H1-0, H1-6, HAL, HEBP1, HIPK2, HNF4A, HORMAD2, HSF2BP, IGSF21, ISLR2, KANK4, KCNIP3, KCNU1, KDELR3, KLHL5, LDOC1, LEFTY2, LIPH, LIX1L, LPL, MAK, MGARP,
MPST, MPZL2, MSI1, MYPN, NAPSA, NDRG2, NEUROG3, NFATC4, NFKBIA, NPL, NSDHL, NXF3, NXPE4, NXPH4, OVGP1, P4HA1, PDE8A, PDE9A, PGM2, PIMREG, PLCE1, PLET1, PLXDC1, PNMA5, POC1B,
POU2F3, PRAF2, PRAMEF8, PRELID2, PROS1, PTGR1, RASSF1, RBM44, RBP4, REC114, RETREG2, RHOV, RIPPLY3, RNF130, RNF213, SAMD9L, SAT2, SCARB1, SCML2, SDR39U1, SEMA5B, SEPTIN10, SERINC2, SFRP1, SIX1,
SKIDA1, SLC13A5, SLC15A1, SLC16A14, SLC36A1, SLC47A1, SLC48A1, SLCO4C1, SMC1B, SORD, SRGN, SSH2, ST6GALNAC6, STAC2, STAG3, SUSD4, SYCP3, TAF9B, TBX3, TCL1A, TENM4, TESMIN, TEX101, TEX26, THY1,
TLE5, TLE6, TMC7, TMEM35A, TMEM50B, TMEM63C, TPPP3, TREML2, TRGV2, TSPAN17, TSPO2, TTC12, TXNIP, UGDH, UNC5A, USP26, WBP2NL, WFDC2, ZC3H6, ZC3HAV1, ZCWPW1, ZEB1, ZYG11A
